# LJP007 HCC515 24H-GSK-1059615-10

Organism: Homo sapiens
Source: Enrichr library LINCS L1000 Chem Pert
Set type: genes differentially expressed after treatment with a drug or compound
Resource: https://clue.io/

Up-regulated or higher (140):
AAMDC, ABHD4, AHNAK, ALDH6A1, ANO10, ARHGEF2, ARL8B, ASMTL, ATF4, ATP2B1, AZGP1, BTG1, CAMLG, CARS1, CAV1, CCNB1IP1, CCNG2, CD151, CD52, CDIPT, CDKN1B, CLIC4, COL1A1, COL1A2, COL3A1,
COL4A1, COL4A2, CRIP1, CRISP3, CTDSP2, DCLK1, DDAH2, DDB2, DNAJB2, EFNB2, EIF1AY, EZH1, FABP4, FBN1, FHL1, FLNB, FN1, FOXO4, GADD45B, GAS6, GRN, GSN, H2BC5, H4C11, HBP1,
HDAC6, HLA-E, HMG20B, HMOX1, HSD17B11, HSPG2, HTATIP2, IDS, IFRD1, ILK, ISCU, ITGA5, JMJD1C, JUP, KLF6, KLF7, KLHL21, KLHL24, LAMP2, LDOC1, LPAR2, LTBP3, LXN, LY75, MAGED2,
MAP2K5, MARCHF8, MARCKS, MGLL, MTA1, MZT2A, NAV2, NEAT1, NELL2, NFE2L1, NIBAN1, NNMT, NPC2, NR1D2, NUPR1, P4HTM, PDCD4, PDE2A, PDGFC, PDLIM7, PECAM1, PHF1, PIK3IP1, PLCB3, PLPP3,
PLSCR3, PLVAP, PNMA1, POLR1D, POSTN, RABAC1, RASA1, RASA4, RASGRP1, RETREG2, RETREG3, RGS10, RHOB, RNF103, RPL36, RPS4Y1, RTN1, SAT1, SELENOP, SLC25A24, SLC7A1, SLC7A11, SNHG32, SORBS2, SPSB3,
STX1A, SYNE3, SYT1, TFE3, TNIP1, TOMM70, TPM1, TSC22D3, TXNIP, VAT1, VWF, WIPI2, XYLT1, YPEL5, ZNF91

Down-regulated or lower (135):
PTGDS, MCM10, SPRR3, PAICS, NKX3-1, TSPAN8, PCNA, ME2, ATP1B1, MCM4, ZWINT, CDK2, FEN1, CDC7, CP, SHCBP1, SMC1A, CTSH, GALNT3, PBK, RRM2, TFRC, GPX2, FABP7, CA2,
IPO13, HSPD1, IDH3A, SPRY2, IGFBP3, CHIC2, RHOBTB3, PACSIN3, ENO1, MPHOSPH6, EDNRB, PTPRZ1, DMTF1, GINS1, IGKC, SNX10, SERPINF1, CXCL8, CDK4, PLOD2, PNP, IL6, ENAH, H2AX, CADM1,
POLE2, HSPA8, FABP5, SERINC5, MCM2, RGS2, IL1RN, EXO1, S100B, IGL, GPNMB, CFI, SKP2, CCNB1, NOLC1, DSCC1, HK2, CDC25A, UST, FANCI, DBI, SLCO4A1, CDC45, TPD52L1, CCL2,
SNRNP25, RAD51C, TRIP13, LMNB1, MCM3, CDC42, HGF, CDC6, S100A9, JCHAIN, GPI, S100A7, HSPA14, SRM, MCM7, AEBP1, CSE1L, PSMD11, RFC5, ATAD2, TK1, PHLDA1, DTL, CHN2, DHFR,
HPGD, SLC5A6, SRSF6, FERMT1, PDGFRA, TPMT, PDSS1, MMP12, TFDP1, RPS6KA1, SGK1, ANOS1, CENPU, ETV1, HELLS, PGAM1, RANBP1, HSPE1, MCM6, GINS2, AKAP12, UCHL5, PKIA, PSMD12, CHST11,
C3, CCDC86, PGM1, PCDH9, MTHFD1, PCCB, MRPL12, BCHE, TYMS, PTPN3
